Organism: Homo sapiens
Source: Harmonizome dataset Tahoe Therapeutics Tahoe 100M Perturbation Atlas
Set type: drug perturbation
Association: gene-drug perturbation associations by differential expression of gene following drug perturbation
Measurement: gene expression by RNA-seq

Increased expression (100):
- VIM (vimentin)
- TMSB10 (thymosin beta 10)
- COL6A1 (collagen type VI alpha 1 chain)
- SIPA1L3 (signal induced proliferation associated 1 like 3)
- KCNMA1 (potassium calcium-activated channel subfamily M alpha 1)
- CDH13 (cadherin 13)
- TGFBI (transforming growth factor beta induced)
- CXCL8 (C-X-C motif chemokine ligand 8)
- LAMB3 (laminin subunit beta 3)
- COL5A1 (collagen type V alpha 1 chain)
- POLR2A (RNA polymerase II subunit A)
- FLNA (filamin A)
- EEF2 (eukaryotic translation elongation factor 2)
- COL6A3 (collagen type VI alpha 3 chain)
- COL6A2 (collagen type VI alpha 2 chain)
- RPL35A (ribosomal protein L35a)
- PCBP2 (poly(rC) binding protein 2)
- IGF2 (insulin like growth factor 2)
- MAML3 (mastermind like transcriptional coactivator 3)
- ANXA2 (annexin A2)
- CALR (calreticulin)
- APBB2 (amyloid beta precursor protein binding family B member 2)
- GRB10 (growth factor receptor bound protein 10)
- COL7A1 (collagen type VII alpha 1 chain)
- VEGFA (vascular endothelial growth factor A)
- ANKRD11 (ankyrin repeat domain 11)
- MCL1 (MCL1 apoptosis regulator, BCL2 family member)
- RPLP1 (ribosomal protein lateral stalk subunit P1)
- CANX (calnexin)
- MRPS6 (mitochondrial ribosomal protein S6)
- AFF3 (ALF transcription elongation factor 3)
- EGR1 (early growth response 1)
- HSP90B1 (heat shock protein 90 beta family member 1)
- NFE2L1 (NFE2 like bZIP transcription factor 1)
- PTPRG (protein tyrosine phosphatase receptor type G)
- PKM (pyruvate kinase M1/2)
- EFNA5 (ephrin A5)
- PPP1R15A (protein phosphatase 1 regulatory subunit 15A)
- GNAS (GNAS complex locus)
- GLS2 (glutaminase 2)
- SDK1 (sidekick cell adhesion molecule 1)
- FN1 (fibronectin 1)
- SLIT2 (slit guidance ligand 2)
- FRMD4A (FERM domain containing 4A)
- ADM (adrenomedullin)
- DDX5 (DEAD-box helicase 5)
- RPS19 (ribosomal protein S19)
- TEAD1 (TEA domain transcription factor 1)
- EPB41L2 (erythrocyte membrane protein band 4.1 like 2)
- TPI1 (triosephosphate isomerase 1)
- GANAB (glucosidase II alpha subunit)
- ENO2 (enolase 2)
- TNS1 (tensin 1)
- SAMD4A (sterile alpha motif domain containing 4A)
- FGFR1 (fibroblast growth factor receptor 1)
- HERC4 (HECT and RLD domain containing E3 ubiquitin protein ligase 4)
- INHBA (inhibin subunit beta A)
- RUNX1 (RUNX family transcription factor 1)
- NSUN6 (NOP2/Sun RNA methyltransferase 6)
- HLA-A (major histocompatibility complex, class I, A)
- IGF1R (insulin like growth factor 1 receptor)
- PLEC (plectin)
- PTMA (prothymosin alpha)
- RPS6 (ribosomal protein S6)
- SLC5A3 (solute carrier family 5 member 3)
- SUPT5H (SPT5 homolog, DSIF elongation factor subunit)
- PTPRK (protein tyrosine phosphatase receptor type K)
- HNRNPA2B1 (heterogeneous nuclear ribonucleoprotein A2/B1)
- MYH9 (myosin heavy chain 9)
- RPL13A (ribosomal protein L13a)
- SLC6A6 (solute carrier family 6 member 6)
- RPL37 (ribosomal protein L37)
- YBX1 (Y-box binding protein 1)
- SEMA4B (semaphorin 4B)
- P4HA1 (prolyl 4-hydroxylase subunit alpha 1)
- RBPJ (recombination signal binding protein for immunoglobulin kappa J region)
- RPL37A (ribosomal protein L37a)
- FOSB (FosB proto-oncogene, AP-1 transcription factor subunit)
- EEF1D (eukaryotic translation elongation factor 1 delta)
- EPHA4 (EPH receptor A4)
- ITPR2 (inositol 1,4,5-trisphosphate receptor type 2)
- AKAP12 (A-kinase anchoring protein 12)
- ADAM9 (ADAM metallopeptidase domain 9)
- SPARC (secreted protein acidic and cysteine rich)
- EEF1G (eukaryotic translation elongation factor 1 gamma)
- RPL23 (ribosomal protein L23)
- LOXL2 (lysyl oxidase like 2)
- RPS4X (ribosomal protein S4 X-linked)
- FTH1 (ferritin heavy chain 1)
- PDE10A (phosphodiesterase 10A)
- PDIA3 (protein disulfide isomerase family A member 3)
- BCAT1 (branched chain amino acid transaminase 1)
- NAP1L1 (nucleosome assembly protein 1 like 1)
- RPL8 (ribosomal protein L8)
- WSB1 (WD repeat and SOCS box containing 1)
- SPOCK1 (SPARC (osteonectin), cwcv and kazal like domains proteoglycan 1)
- TNIP1 (TNFAIP3 interacting protein 1)
- OGA (O-GlcNAcase)
- IGFBP3 (insulin like growth factor binding protein 3)
- THBS1 (thrombospondin 1)

Decreased expression (100):
- GAPDH (glyceraldehyde-3-phosphate dehydrogenase)
- CD44 (CD44 molecule (IN blood group))
- DCBLD2 (discoidin, CUB and LCCL domain containing 2)
- SERPINE1 (serpin family E member 1)
- ERRFI1 (ERBB receptor feedback inhibitor 1)
- PLOD2 (procollagen-lysine,2-oxoglutarate 5-dioxygenase 2)
- ITGA2 (integrin subunit alpha 2)
- CDCP1 (CUB domain containing protein 1)
- GBE1 (1,4-alpha-glucan branching enzyme 1)
- ELL2 (elongation factor for RNA polymerase II 2)
- KPNA4 (karyopherin subunit alpha 4)
- HSP90AB1 (heat shock protein 90 alpha family class B member 1)
- FNDC3B (fibronectin type III domain containing 3B)
- TOP2A (DNA topoisomerase II alpha)
- CENPF (centromere protein F)
- GOLGA4 (golgin A4)
- PLAUR (plasminogen activator, urokinase receptor)
- GLIS3 (GLIS family zinc finger 3)
- MAP4K4 (mitogen-activated protein kinase kinase kinase kinase 4)
- NPM1 (nucleophosmin 1)
- RFX8 (regulatory factor X8)
- NECTIN2 (nectin cell adhesion molecule 2)
- TM4SF1 (transmembrane 4 L six family member 1)
- DST (dystonin)
- SLC2A3 (solute carrier family 2 member 3)
- ANKRD28 (ankyrin repeat domain 28)
- TXNIP (thioredoxin interacting protein)
- NR3C1 (nuclear receptor subfamily 3 group C member 1)
- CLTC (clathrin heavy chain)
- MAP1B (microtubule associated protein 1B)
- USP34 (ubiquitin specific peptidase 34)
- DNMBP (dynamin binding protein)
- SLC20A1 (solute carrier family 20 member 1)
- HSPA8 (heat shock protein family A (Hsp70) member 8)
- YWHAZ (tyrosine 3-monooxygenase/tryptophan 5-monooxygenase activation protein zeta)
- MT2A (metallothionein 2A)
- HSP90AA1 (heat shock protein 90 alpha family class A member 1)
- NDRG1 (N-myc downstream regulated 1)
- ZNF292 (zinc finger protein 292)
- CLIC4 (CLIC family member 4)
- SBF2 (SET binding factor 2)
- ATP2B1 (ATPase plasma membrane Ca2+ transporting 1)
- SMYD3 (SET and MYND domain containing 3)
- RNF24 (ring finger protein 24)
- RPS2 (ribosomal protein S2)
- WDPCP (WD repeat containing planar cell polarity effector)
- UACA (uveal autoantigen with coiled-coil domains and ankyrin repeats)
- GOLT1B (golgi transport 1B)
- CUL4B (cullin 4B)
- TBL1XR1 (TBL1X/Y related 1)
- LAMP2 (lysosome associated membrane protein 2)
- CRIM1 (cysteine rich transmembrane BMP regulator 1)
- H1-4 (H1.4 linker histone, cluster member)
- ERO1A (endoplasmic reticulum oxidoreductase 1 alpha)
- CHD1 (chromodomain helicase DNA binding protein 1)
- LDHA (lactate dehydrogenase A)
- TIMP1 (TIMP metallopeptidase inhibitor 1)
- SETD5 (SET domain containing 5)
- CKAP2 (cytoskeleton associated protein 2)
- WWTR1 (WW domain containing transcription regulator 1)
- MSN (moesin)
- PHC2 (polyhomeotic homolog 2)
- ZFAND3 (zinc finger AN1-type containing 3)
- ASPM (assembly factor for spindle microtubules)
- NUMB (NUMB endocytic adaptor protein)
- HIF1A (hypoxia inducible factor 1 subunit alpha)
- CKAP5 (cytoskeleton associated protein 5)
- TENM2 (teneurin transmembrane protein 2)
- TMF1 (TATA element modulatory factor 1)
- PUM2 (pumilio RNA binding family member 2)
- ANLN (anillin, actin binding protein)
- SPAG9 (sperm associated antigen 9)
- GRAMD1B (GRAM domain containing 1B)
- TPX2 (TPX2 microtubule nucleation factor)
- BPNT2 (3'(2'), 5'-bisphosphate nucleotidase 2)
- NF1 (neurofibromin 1)
- KMT2E (lysine methyltransferase 2E (inactive))
- ARFGEF3 (ARFGEF family member 3)
- RAB10 (RAB10, member RAS oncogene family)
- RTN4 (reticulon 4)
- TGFBR2 (transforming growth factor beta receptor 2)
- YEATS2 (YEATS domain containing 2)
- PABPC1 (poly(A) binding protein cytoplasmic 1)
- SPATS2 (spermatogenesis associated serine rich 2)
- ITGB1 (integrin subunit beta 1)
- CLINT1 (clathrin interactor 1)
- CEP350 (centrosomal protein 350)
- RBM39 (RNA binding motif protein 39)
- SFXN1 (sideroflexin 1)
- VPS13B (vacuolar protein sorting 13 homolog B)
- AGAP1 (ArfGAP with GTPase domain, ankyrin repeat and PH domain 1)
- MEF2A (myocyte enhancer factor 2A)
- SPIRE1 (spire type actin nucleation factor 1)
- CDC73 (cell division cycle 73)
- BHLHE41 (basic helix-loop-helix family member e41)
- UBR5 (ubiquitin protein ligase E3 component n-recognin 5)
- FAM13B (family with sequence similarity 13 member B)
- DUSP6 (dual specificity phosphatase 6)
- UBQLN1 (ubiquilin 1)
- MAGI2 (membrane associated guanylate kinase, WW and PDZ domain containing 2)

Gene list: Doxorubicin (hydrochloride)_HOP62
Doxorubicin (hydrochloride) perturbation in HOP62 cell line (Tahoe Therapeutics)
